# MGS488 Human male left ventricle arrhythmogenic right ventricular cardiomyopathy v dilated cardiomyopathy GSE29819

Organism: Homo sapiens
Source: Enrichr library SysMyo Muscle Gene Sets
Set type: genes differentially expressed in disease samples or models against controls
Resource: http://sys-myo.rhcloud.com/

Down-regulated or lower (31):
- ACTMAP (actin maturation protease)
- AOX1 (aldehyde oxidase 1)
- BACE1-AS (BACE1 antisense RNA)
- C2CD2 (C2 calcium dependent domain containing 2)
- CACHD1 (cache domain containing 1)
- COL4A4 (collagen type IV alpha 4 chain)
- DCP1B (decapping mRNA 1B)
- DEFB118 (defensin beta 118)
- DGKK (diacylglycerol kinase kappa)
- EML3 (EMAP like 3)
- ENPP5 (ectonucleotide pyrophosphatase/phosphodiesterase family member 5)
- HAND2-AS1 (HAND2 antisense RNA 1)
- IL18RAP (interleukin 18 receptor accessory protein)
- ITGA7 (integrin subunit alpha 7)
- KIR3DX1 (killer cell immunoglobulin like receptor, three Ig domains X1 (pseudogene))
- MME (membrane metalloendopeptidase)
- NME5 (NME/NM23 family member 5)
- NPHS2 (NPHS2 stomatin family member, podocin)
- PBLD (phenazine biosynthesis like protein domain containing)
- PRPS2 (phosphoribosyl pyrophosphate synthetase 2)
- RECK (reversion inducing cysteine rich protein with kazal motifs)
- RNMT (RNA guanine-7 methyltransferase)
- RP11-104F15.9
- RP11-140I16.3
- RP11-157B13.7
- RP11-385F5.4
- RP5-882C2.2
- SERTAD4-AS1 (SERTAD4 antisense RNA 1)
- TSC2 (TSC complex subunit 2)
- ZNF518A (zinc finger protein 518A)
- ZNF630 (zinc finger protein 630)

Study: GSE29819
